Gene list: 28d CPX
Species: Rattus norvegicus
Database: Enrichr library TG GATES 2020
Set type: genes differentially expressed in rat or human cells and tissues after a compound
Resource: https://toxico.nibiohn.go.jp/english/

Genes (95):
- Acaca (acetyl-CoA carboxylase alpha)
- Acsf2 (acyl-CoA synthetase family member 2)
- Acy3 (aminoacylase 3)
- Adam10 (ADAM metallopeptidase domain 10)
- Akap8l (A-kinase anchoring protein 8 like)
- Akr7a3 (aldo-keto reductase family 7 member A3)
- Avpr1a (arginine vasopressin receptor 1A)
- Ca2 (carbonic anhydrase 2)
- Cbx1 (chromobox 1)
- Ccnl2 (cyclin L2)
- Cd14 (CD14 molecule)
- Cd63 (Cd63 molecule)
- Cdk12 (cyclin-dependent kinase 12)
- Cds1 (CDP-diacylglycerol synthase 1)
- Cidea (cell death-inducing DFFA-like effector a)
- Cited2 (Cbp/p300 interacting transactivator with ED-rich tail 2)
- Crybg2 (crystallin beta-gamma domain containing 2)
- Cyp17a1 (cytochrome P450, family 17, subfamily a, polypeptide 1)
- Cyp3a9 (cytochrome P450, family 3, subfamily a, polypeptide 9)
- Dio1 (iodothyronine deiodinase 1)
- Dtx4 (deltex E3 ubiquitin ligase 4)
- Ednra (endothelin receptor type A)
- Ephx2 (epoxide hydrolase 2)
- Fabp2 (fatty acid binding protein 2)
- Foxa2 (forkhead box A2)
- Fxyd2 (FXYD domain-containing ion transport regulator 2)
- Gadd45g (growth arrest and DNA-damage-inducible, gamma)
- GM28035
- Hamp (hepcidin antimicrobial peptide)
- Hes1 (hes family bHLH transcription factor 1)
- Hsd3b7 (hydroxy-delta-5-steroid dehydrogenase, 3 beta- and steroid delta-isomerase 7)
- Hyal3 (hyaluronidase 3)
- Id2 (inhibitor of DNA binding 2)
- Id4 (inhibitor of DNA binding 4)
- Idh2 (isocitrate dehydrogenase (NADP(+)) 2)
- Ier3 (immediate early response 3)
- Krt10 (keratin 10)
- Ldaf1 (lipid droplet assembly factor 1)
- Lmnb1 (lamin B1)
- LOC100912093
- LOC102555400
- Lpp (LIM domain containing preferred translocation partner in lipoma)
- Ltbp4 (latent transforming growth factor beta binding protein 4)
- Mpzl2 (myelin protein zero-like 2)
- Myc (MYC proto-oncogene, bHLH transcription factor)
- Myo7b (myosin VIIb)
- Nat8 (N-acetyltransferase 8)
- Nedd9 (neural precursor cell expressed, developmentally down-regulated 9)
- Nfat5 (nuclear factor of activated T-cells 5)
- Nr0b2 (nuclear receptor subfamily 0, group B, member 2)
- Nup98 (nucleoporin 98 and 96 precursor)
- Obp3 (alpha-2u globulin PGCL4)
- Pabpn1 (poly(A) binding protein, nuclear 1)
- Pcp4l1 (Purkinje cell protein 4-like 1)
- Pdcd4 (programmed cell death 4)
- Phlda3 (pleckstrin homology-like domain, family A, member 3)
- Pklr (pyruvate kinase L/R)
- Plin3 (perilipin 3)
- Pnisr (PNN interacting serine and arginine rich protein)
- Popdc2 (popeye domain cAMP effector 2)
- Ppp1r14a (protein phosphatase 1, regulatory (inhibitor) subunit 14A)
- Prmt2ip (PRMT2 interacting protein)
- Prrc2c (proline-rich coiled-coil 2C)
- Pyroxd2 (pyridine nucleotide-disulphide oxidoreductase domain 2)
- Rbm33 (RNA binding motif protein 33)
- Rbm39 (RNA binding motif protein 39)
- Reep6 (receptor accessory protein 6)
- RGD1559600 (RGD1559600)
- Rhbdf1 (rhomboid 5 homolog 1)
- Rprm (reprimo, TP53 dependent G2 arrest mediator homolog)
- RT1-CE1 (RT1 class I, locus1)
- RT1-CE5 (RT1 class I, locus CE5)
- RT1-T24-4 (RT1 class I, locus T24, gene 4)
- Rtp4 (receptor (chemosensory) transporter protein 4)
- Sat2 (spermidine/spermine N1-acetyltransferase family member 2)
- Scd (stearoyl-CoA desaturase)
- Scrn1 (secernin 1)
- Sgk1 (serum/glucocorticoid regulated kinase 1)
- Slc16a13 (solute carrier family 16, member 13)
- Slc22a23 (solute carrier family 22, member 23)
- Slc22a8 (solute carrier family 22 member 8)
- Slc25a51l1 (solute carrier family 25, member 51 like 1)
- Ca1 (carbonic anhydrase 1)
- Smad7 (SMAD family member 7)
- Srd5a1 (steroid 5 alpha-reductase 1)
- Ssx2ip (SSX family member 2 interacting protein)
- Sv2b (synaptic vesicle glycoprotein 2b)
- Tead1 (TEA domain transcription factor 1)
- Tmem131 (transmembrane protein 131)
- Ube4a (ubiquitination factor E4A)
- Vnn1 (vanin 1)
- Vps36 (vacuolar protein sorting 36 homolog)
- Xrn1 (5'-3' exoribonuclease 1)
- Zbtb20 (zinc finger and BTB domain containing 20)
- Zfp207 (zinc finger protein 207)
